# BRD-K25340465_OSI-930_HCC515_24_h_10_um

Organism: Homo sapiens
Source: Harmonizome dataset LINCS L1000 CMAP Signatures of Differentially Expressed Genes for Small Molecules
Set type: small molecule perturbation
Association: gene-small molecule associations by differential expression of gene following small molecule perturbation
Measurement: gene expression by L1000 assay

Increased expression (32):
ABCG1 ABLIM1 AGR2 ASNS CASP7 CPS1 CRABP1 CTSB DNAJC15 DUSP1 DUSP6 ECI2 EIF4EBP1 GDF15 GUCY1A1 MAPT MLPH MTHFD2 MTUS1 NEBL NTRK2 P2RY14 PHGDH PYCR1 RGS2
RHOBTB3 SLC39A8 SLC7A11 SOX9 TARS1 TGM2 TP53

Decreased expression (24):
1060P11.3, ANXA2, C1S, CCL2, CDC25B, CDH3, COL15A1, COL6A1, COL6A2, GJA1, HK1, IFI27, KCTD12, KIF2C, KRT13, LGALS1, LGALS3, MARCKS, PKM, SERPINB2, SERPINE2, SFRP1, SPARC, XIST
